# Cell-essential genes in KYSE-140

Organism: Homo sapiens
Source: BioGRID ORCS
Library: CRISPRn targeted epigenetic regulator library (Wöhrle, 2019) (CRISPRn, knockout, Cas9)
Format: Pool, negative selection
Genes scored: 179
Analysis: Robust-rank aggregation (RRA)
Hit criterion: Score.1 (RRA score) < -0.5
Study: Ehrenhöfer-Wölfer K (2019), PMID 31406271

Hits (71):
- BRD4 (bromodomain containing 4): RRA score -10.5
- ELP3 (elongator acetyltransferase complex subunit 3): RRA score -6.33
- TAF1 (TATA-box binding protein associated factor 1): RRA score -6.14
- GTF3C4 (general transcription factor IIIC subunit 4): RRA score -6.13
- EHMT1 (euchromatic histone lysine methyltransferase 1): RRA score -5.17
- EHMT2 (euchromatic histone lysine methyltransferase 2): RRA score -5.1
- TTF2 (transcription termination factor 2): RRA score -5.05
- PRMT5 (protein arginine methyltransferase 5): RRA score -5.02
- HDAC3 (histone deacetylase 3): RRA score -4.87
- CDK9 (cyclin dependent kinase 9): RRA score -4.79
- KDM8 (lysine demethylase 8 (putative)): RRA score -4.74
- POLR2A (RNA polymerase II subunit A): RRA score -4.58
- INO80 (INO80 complex ATPase subunit): RRA score -4.55
- KAT5 (lysine acetyltransferase 5): RRA score -4.36
- CHD4 (chromodomain helicase DNA binding protein 4): RRA score -4.12
- SETD1A (SET domain containing 1A, histone lysine methyltransferase): RRA score -3.79
- EP400 (E1A binding protein p400): RRA score -3.74
- KAT8 (lysine acetyltransferase 8): RRA score -3.7
- SETD2 (SET domain containing 2, histone lysine methyltransferase): RRA score -3.56
- HDAC8 (histone deacetylase 8): RRA score -3.52
- NAT10 (N-acetyltransferase 10): RRA score -3.52
- KAT2A (lysine acetyltransferase 2A): RRA score -3.5
- SRCAP (Snf2 related CREBBP activator protein): RRA score -3.42
- RPL9 (ribosomal protein L9): RRA score -3.37
- BRD8 (bromodomain containing 8): RRA score -3.28
- KMT5A (lysine methyltransferase 5A): RRA score -3.23
- NSD1 (nuclear receptor binding SET domain protein 1): RRA score -3.12
- RPA3 (replication protein A3): RRA score -3.06
- PRMT1 (protein arginine methyltransferase 1): RRA score -2.86
- SETDB1 (SET domain bifurcated histone lysine methyltransferase 1): RRA score -2.85
- CDK1 (cyclin dependent kinase 1): RRA score -2.78
- CARM1 (coactivator associated arginine methyltransferase 1): RRA score -2.67
- BAZ1B (bromodomain adjacent to zinc finger domain 1B): RRA score -2.51
- RAD54L2 (RAD54 like 2): RRA score -2.43
- CHD8 (chromodomain helicase DNA binding protein 8): RRA score -2.4
- PCNA (proliferating cell nuclear antigen): RRA score -2.21
- KDM3B (lysine demethylase 3B): RRA score -2.19
- SIRT6 (sirtuin 6): RRA score -2.05
- KMT2B (lysine methyltransferase 2B): RRA score -1.93
- KDM2A (lysine demethylase 2A): RRA score -1.85
- RPL23A (ribosomal protein L23a): RRA score -1.79
- JMJD6 (jumonji domain containing 6, arginine demethylase and lysine hydroxylase): RRA score -1.76
- CHD1L (chromodomain helicase DNA binding protein 1 like): RRA score -1.61
- KMT5B (lysine methyltransferase 5B): RRA score -1.56
- TET3 (tet methylcytosine dioxygenase 3): RRA score -1.53
- KMT2D (lysine methyltransferase 2D): RRA score -1.45
- PHF2 (PHD finger protein 2): RRA score -1.4
- BPTF (bromodomain PHD finger transcription factor): RRA score -1.36
- PRMT7 (protein arginine methyltransferase 7): RRA score -1.35
- SMARCA4 (SWI/SNF related BAF chromatin remodeling complex subunit ATPase 4): RRA score -1.31
- KDM4A (lysine demethylase 4A): RRA score -1.28
- BRD2 (bromodomain containing 2): RRA score -1.21
- ZMYND8 (zinc finger MYND-type containing 8): RRA score -1.17
- HDAC1 (histone deacetylase 1): RRA score -1.16
- KAT7 (lysine acetyltransferase 7): RRA score -1.1
- TRIM28 (tripartite motif containing 28): RRA score -1.06
- NSD2 (nuclear receptor binding SET domain protein 2): RRA score -1.05
- ATRX (ATRX chromatin remodeler): RRA score -0.906
- KDM4D (lysine demethylase 4D): RRA score -0.895
- SIRT7 (sirtuin 7): RRA score -0.862
- KDM1A (lysine demethylase 1A): RRA score -0.848
- KDM5A (lysine demethylase 5A): RRA score -0.815
- BAZ1A (bromodomain adjacent to zinc finger domain 1A): RRA score -0.809
- KDM2B (lysine demethylase 2B): RRA score -0.698
- KAT6A (lysine acetyltransferase 6A): RRA score -0.65
- CHD1 (chromodomain helicase DNA binding protein 1): RRA score -0.606
- KDM6B (lysine demethylase 6B): RRA score -0.574
- NCOA3 (nuclear receptor coactivator 3): RRA score -0.545
- HDAC7 (histone deacetylase 7): RRA score -0.535
- SHPRH (SNF2 histone linker PHD RING helicase): RRA score -0.512
- BRPF1 (bromodomain and PHD finger containing 1): RRA score -0.502

Cells: KYSE-140 (Cancer Cell Line)
Setup: Timecourse, 18 Doublings
Phenotype: cell proliferation
